Organism: Homo sapiens
Source: Harmonizome dataset NIBR DRUG-seq U2OS MoA Box Gene Expression Profiles
Set type: drug perturbation
Association: gene-drug perturbation associations by differential expression of gene following drug perturbation
Measurement: gene expression by RNA-seq

Increased expression (5):
RPL31, PPDPF, CDC20, KRT18, TRIM17

Decreased expression (8):
AMDHD2 SAT2 ATP6AP2 CANX WBP1L ARHGEF7 BOD1 SHKBP1

Gene list: BE-70-YH17_0.01uM
Dose=0.01uM, LG 100268, Insulin Sensitizers;ABCA1 Expression Enhancers;Antiinflammatory Drugs;Retinoid RXR Agonists;Angiogenesis Inhibitors targeting RXRB, RXRG (Novartis, 3922)
Link: https://pubchem.ncbi.nlm.nih.gov/compound/3922
